Set: CRCGN016_MCF10A.TP53.M_24H:L02
Species: Homo sapiens
Database: Harmonizome dataset Carcinogenome Chemical Perturbation Carcinogenicity Signatures
Description: sorbic-acid 33.1 um perturbation at 24 h in MCF10A.TP53.M (Carcinogenome)
Set type: small molecule perturbation
Association: gene-small molecule perturbation associations by differential expression of gene following small molecule perturbation
Measurement: gene expression by L1000 assay

Increased expression (18):
- PSMB10 (proteasome 20S subunit beta 10)
- PECR (peroxisomal trans-2-enoyl-CoA reductase)
- CNRIP1 (cannabinoid receptor interacting protein 1)
- RNF125 (ring finger protein 125)
- SOCS2 (suppressor of cytokine signaling 2)
- ZNF395 (zinc finger protein 395)
- SNAP25 (synaptosome associated protein 25)
- WDR7 (WD repeat domain 7)
- PLEKHJ1 (pleckstrin homology domain containing J1)
- FAIM (Fas apoptotic inhibitory molecule)
- PNLIPRP2 (pancreatic lipase related protein 2 (gene/pseudogene))
- GCG (glucagon)
- CADM1 (cell adhesion molecule 1)
- TUBA3E (tubulin alpha 3e)
- MRPS18C (mitochondrial ribosomal protein S18C)
- PACSIN3 (protein kinase C and casein kinase substrate in neurons 3)
- UGT2A3 (UDP glucuronosyltransferase family 2 member A3)
- SRD5A1 (steroid 5 alpha-reductase 1)

Decreased expression (19):
KIF14 CHMP4B MSN IFRD2 RPA3 PCNA ASPM UFM1 TMEM115 SQSTM1 TRPC4AP DLGAP3 CDC20 MMP24-AS1-EDEM2 C1GALT1 NDUFAF3 UBE2A MT1X MSH5
